# FLT3 CPC005 A375 24H:BRD-K81376179-001-01-4:10

Organism: Homo sapiens
Source: KEA3, L1000FWD kinase drug targets library
Content: genes that change under drugs that target the kinase (L1000)

Genes (427):
PDCD6, BIN1, NAT1, SLC4A1, RNASE6, TCF7L2, AGT, ID3, IL1R1, PCDH17, TMEM100, EIF4G1, FHL1, LY6E, TMX2, ETS1, NQO1, PLCG2, TMSB15A, HNRNPH1, MID1IP1, TFAP2C, BAMBI, SERPINA3, ABHD2,
ACD, IQGAP1, SERPINH1, MAGEA3, SUSD6, SLC25A37, HNRNPC, RNF167, H4C3, CALM3, ALDH1A3, ADGRL3, WASHC4, DOCK10, VEGFA, CLU, WLS, ATF3, CHEK2, SSX2IP, ART3, EHF, JPT1, SMPDL3A, CTNNB1,
TST, PMAIP1, SHLD2, CHAC1, FABP4, PDCD4, MRPL58, P4HA2, PAGE4, TNC, SPON1, APOC2, TIMP3, NPTX2, CXCL13, HLA-DPA1, FGA, SCYL3, PTN, MMP2, AIM2, TRAK2, GBP1, TSC22D1, MXRA7,
ZNF91, GLS, GASK1B, GAD1, NCAM1, EEF1A2, CAMK2N1, CXCL8, IGLV2-23, NFIB, HLA-DRB1, PDLIM5, LAPTM4B, CLCN4, ST6GAL1, HSPA4L, MICALL1, KLF9, ZC3HAV1, PNPLA4, GLCE, GAL, FRZB, GABRP, IGLV3-19,
STOM, PDGFD, TMEM164, HES1, PSPH, HMG20B, CEMIP, PRKAR2B, F5, CLC, TPBG, TFF1, MAPKAPK3, HOPX, ARPP19, TUBB2B, HLA-DQA1, DKK1, ATP1A2, TRIM2, DHRS7, S100A8, TEX10, PNMA2, SFRP1,
INPP5F, OLFM4, CCNG2, EGR3, CFI, ELOVL2, ST18, HAL, CRIP2, GAS7, RRBP1, KIAA0930, GATA3, AKR1C1, P4HA1, SQOR, RBP1, RPL37A, DLC1, MARCKS, HOXC6, ANXA3, CAVIN3, COL14A1, YES1,
CLIC5, ZNF586, TPM1, GLIPR1, CXCL1, MED17, IER3, CSAD, NT5E, SELL, ADD3, XAF1, IL7R, BCHE, SLC2A3, HSPA6, BIK, LEF1, PROCR, FOLH1, CA2, PMP22, HOXB5, STK26, CALB1,
CBS, P4HTM, MAF, CXCL14, PLEKHB1, SFN, KRT19, MGAM, PMEPA1, PPP3CA, SEMA3C, PHLPP1, SNRPE, COL9A3, MAP2K6, WNT5A, MYBL1, SERPINE2, DSC2, MMD, SH3BGRL, HLA-DQB1, ENDOD1, SUMO2, ABCG1,
PRRC2C, TUBB6, CAV1, SDC2, MYOF, HLA-DPB1, CPS1, F3, PCP4, PTGER4, ILF3, CPB1, NPTN, ASCL1, INSR, CDKN1B, CCNB2, PLA1A, HPGD, PTCH1, PPFIA1, CPA3, FZD7, PTGS2, CDC25B,
TCF7L1, MAN2A1, SNCA, YTHDF1, ATP1A1, PECAM1, ACOX1, PLVAP, IGL, NEFH, LGALS3BP, ADAM28, ACP3, ERBB3, DEFA4, TBX2, ERAP2, PTGDS, PLS3, CREM, CEMIP2, MIA, KRT23, SPP1, PCMTD2,
PLSCR1, IKZF1, RELN, SELENOP, BAX, SLC5A6, ASAP2, AKR1C3, ARHGAP29, IGLJ3, CHL1, HOXB6, ALDH2, TUBB2A, SPRY4, BCLAF1, FNBP1L, RNASE1, CRISPLD2, XK, LRRFIP1, FAM162A, WFDC1, IGF2BP3, TFAP2A,
RCN2, CD47, SELENBP1, FGL1, HOXB2, DNAJC6, PLCB4, ARHGAP6, NDN, RRAGD, MUC5B, L1CAM, PHACTR1, P2RX5, SCD, APOD, DAPK1, OXTR, EZR, IGKC, VNN1, GLTP, CDC20, THBS1, FLRT3,
IGLV1-40, FCGR3B, SET, TMEM255A, MRPS16, IGFBP3, IGHD, IGKV3-20, CAPG, FBP1, HLA-DMB, OSBPL10, IGHM, CDC42EP3, MARCKSL1, RFC2, NVL, PAPSS2, CANT1, S100B, COLEC12, CD74, SNAI2, ZBTB20, TNF,
SEC63, RNF43, EIF2S3, SLPI, USP7, VPS28, FCGBP, MOK, GPR137B, ST3GAL5, ALAS2, CX3CR1, TIPARP, ESR1, PODXL, FOXF2, CCND2, PRSS21, RXRA, SDC1, SULF1, CYP1A1, QKI, GSTM3, GPX3,
LTBP3, MAGEA12, BMP2, COL6A3, RGS4, NUCKS1, DHCR7, LCN2, EGFR, DCN, RAB11FIP2, FOXC1, VTCN1, ZNF232, NT5DC2, LAP3, WIPI1, MMP8, FCGR2A, SOX9, COL15A1, CD8A, STAP2, NEDD9, HOXB7,
GPI, TCN1, CADM1, APOC1, HSPD1, SPON2, LPIN1, ACSL5, HSPB8, FOXG1, TMEM45A, PAPSS1, CST1, IGKV4-1, CDH19, JAG2, TM4SF1, MACF1, CDC42EP4, MRPS7, CEP57, SUV39H1, HLA-DRA, IGKV1-5, TMPO,
CTNNA1, TXNIP, TFRC, CES1, TNFSF10, PACSIN3, CHP1, NUP85, CSTB, ENC1, FCMR, AKR1C2, MAGEA6, HSPA8, MEF2C, CASP4, PARD3, TLE4, HS3ST1, PLOD2, UCHL1, CXCL11, TNFRSF11B, NMU, NPAS2,
TGFBR2, GBP2
